Organism: Homo sapiens
Source: Enrichr library LINCS L1000 Chem Pert
Set type: genes differentially expressed after treatment with a drug or compound
Resource: https://clue.io/

Up-regulated or higher (50):
ADRA1A, TCP11L1, LHX1, EPS8, CASKIN2, KAZN, SNHG20, COCH, PAX4, PRCP, CTRB2, PPFIBP2, GYG2, CEP104, CCDC59, CDC14A, ASRGL1, RGS9, C11orf71, AASS, IGF1R, ACVR1, PLCE1, HSP90B1, HEXIM1,
PAIP1, ALG12, CREB1, EP300, PRPF4, IL16, ALDH3A2, EXT1, ELAC2, ADH5, DICER1, CEP76, CLN3, BAX, HSPH1, DOCK9, BSPRY, ARID4B, PTK2B, ALDOB, TGFB2, MELK, HNRNPA3, IGHM, IL6ST

Down-regulated or lower (25):
ADRB3 EHMT1 AAK1 ABCB6 IFT74 ALDOA DENR HLF CCL5 HNRNPH2 CD6 ALDH9A1 PDE4DIP NR4A3 HLTF CGREF1 NFKBIB ELOC CLEC1B PLEKHH3 CCHCR1 DDB2 CD8A ACAD8 ASAP3

Gene list: CPC010 MCF7 6H-BRD-A18411371-10.0
